# BRD-A24396574_celastrol_BT20_3_h_1.11_um

Organism: Homo sapiens
Source: Harmonizome dataset LINCS L1000 CMAP Signatures of Differentially Expressed Genes for Small Molecules
Set type: small molecule perturbation
Association: gene-small molecule associations by differential expression of gene following small molecule perturbation
Measurement: gene expression by L1000 assay

Increased expression (52):
KLF2 1060P11.3 CH25H HBB AGR2 AKR1C2 MAFF SPON2 NELL2 AKR1C3 DUSP2 ARID5B FHL1 GADD45A CDKN1A ATF3 HSPA1A EGR2 PPP1R15A CRISPLD2 IER5 PHLDA1 SLC2A3 FOSL1 FABP5
BAG3 DNAJB1 EGR3 DUSP5 PMAIP1 AKR1C1 HSPH1 MYC KAT6B COL14A1 FZD5 NR4A3 TRIB1 NEB TUBB2A CCN1 HSPA6 NR4A1 KDM3A IFITM1 FOSB CTH FOS S100P HMOX1
HSPA8 EGR1

Decreased expression (14):
SCGB2A2 CXCL9 LIMCH1 GNG11 HEATR1 TNFSF10 ALOX5 PSD3 LGALS3BP FOLR1 ADAMDEC1 NUPR1 PEG10 DEFB1
